CPC006 AGS 6H-BRD-K35716340-12.0
Homo sapiens, Enrichr library LINCS L1000 Chem Pert

Set type: genes differentially expressed after treatment with a drug or compound
Resource: https://clue.io/

Up-regulated or higher (124):
- AASS (aminoadipate-semialdehyde synthase)
- ADAMTS8 (ADAM metallopeptidase with thrombospondin type 1 motif 8)
- ADRA1A (adrenoceptor alpha 1A)
- ALOX5AP (arachidonate 5-lipoxygenase activating protein)
- ARHGAP26 (Rho GTPase activating protein 26)
- ARID4B (AT-rich interaction domain 4B)
- ARSD (arylsulfatase D)
- ASB4 (ankyrin repeat and SOCS box containing 4)
- ATP8A1 (ATPase phospholipid transporting 8A1)
- CLIP1 (CAP-Gly domain containing linker protein 1)
- CLPP (caseinolytic mitochondrial matrix peptidase proteolytic subunit)
- CNOT8 (CCR4-NOT transcription complex subunit 8)
- COL19A1 (collagen type XIX alpha 1 chain)
- COPS7B (COP9 signalosome subunit 7B)
- COPS8 (COP9 signalosome subunit 8)
- COPZ1 (coat protein complex I subunit zeta 1)
- CPSF4 (cleavage and polyadenylation specific factor 4)
- CTAG2 (cancer/testis antigen 2)
- CTSL (cathepsin L)
- CYP1A2 (cytochrome P450 family 1 subfamily A member 2)
- DECR1 (2,4-dienoyl-CoA reductase 1)
- DNAH9 (dynein axonemal heavy chain 9)
- EDA2R (ectodysplasin A2 receptor)
- EEIG1 (estrogen-induced osteoclastogenesis regulator 1)
- FAM234B (family with sequence similarity 234 member B)
- FUBP1 (far upstream element binding protein 1)
- GABBR2 (gamma-aminobutyric acid type B receptor subunit 2)
- GABPB1 (GA binding protein transcription factor subunit beta 1)
- GCLC (glutamate-cysteine ligase catalytic subunit)
- GGCX (gamma-glutamyl carboxylase)
- GJB3 (gap junction protein beta 3)
- GNL3L (G protein nucleolar 3 like)
- GPR137 (G protein-coupled receptor 137)
- GYG2 (glycogenin 2)
- HNRNPA3 (heterogeneous nuclear ribonucleoprotein A3)
- HSPG2 (heparan sulfate proteoglycan 2)
- HUNK (hormonally up-regulated Neu-associated kinase)
- HYAL4 (hyaluronidase 4)
- IDH3A (isocitrate dehydrogenase (NAD(+)) 3 catalytic subunit alpha)
- IER3IP1 (immediate early response 3 interacting protein 1)
- IFI44L (interferon induced protein 44 like)
- IFNA2 (interferon alpha 2)
- IGF1R (insulin like growth factor 1 receptor)
- IGHM (immunoglobulin heavy constant mu)
- IL13RA1 (interleukin 13 receptor subunit alpha 1)
- IL16 (interleukin 16)
- IL22RA1 (interleukin 22 receptor subunit alpha 1)
- INTS9 (integrator complex subunit 9)
- IPO9 (importin 9)
- ITGA2 (integrin subunit alpha 2)
- ITGA4 (integrin subunit alpha 4)
- ITGB5 (integrin subunit beta 5)
- JAG2 (jagged canonical Notch ligand 2)
- JMJD7 (jumonji domain containing 7)
- JUN (Jun proto-oncogene, AP-1 transcription factor subunit)
- KCNK5 (potassium two pore domain channel subfamily K member 5)
- KLC2 (kinesin light chain 2)
- KRT31 (keratin 31)
- L1CAM (L1 cell adhesion molecule)
- LHCGR (luteinizing hormone/choriogonadotropin receptor)
- LOC440434
- LOX (lysyl oxidase)
- MARS1 (methionyl-tRNA synthetase 1)
- MEAK7 (MTOR associated protein MEAK7)
- MOG (myelin oligodendrocyte glycoprotein)
- MPP3 (MAGUK p55 scaffold protein 3)
- MSX1 (msh homeobox 1)
- MTA1 (metastasis associated 1)
- NPBWR2 (neuropeptides B and W receptor 2)
- NPEPL1 (aminopeptidase like 1)
- NPRL3 (NPR3 like, GATOR1 complex subunit)
- NQO2 (N-ribosyldihydronicotinamide:quinone dehydrogenase 2)
- NR2E3 (nuclear receptor subfamily 2 group E member 3)
- NRP2 (neuropilin 2)
- NRXN2 (neurexin 2)
- OR10J1 (olfactory receptor family 10 subfamily J member 1)
- P2RY13 (purinergic receptor P2Y13)
- P2RY2 (purinergic receptor P2Y2)
- PAN2 (poly(A) specific ribonuclease subunit PAN2)
- PATJ (PATJ crumbs cell polarity complex component)
- PGAM1 (phosphoglycerate mutase 1)
- PIGH (phosphatidylinositol glycan anchor biosynthesis class H)
- PKLR (pyruvate kinase L/R)
- PMS2P5 (PMS1 homolog 2, mismatch repair system component pseudogene 5)
- PNLIPRP2 (pancreatic lipase related protein 2 (gene/pseudogene))
- POLR2I (RNA polymerase II subunit I)
- PPFIBP2 (PPFIB scaffold protein 2)
- PPIA (peptidylprolyl isomerase A)
- PPP1CA (protein phosphatase 1 catalytic subunit alpha)
- PPP1R14B (protein phosphatase 1 regulatory inhibitor subunit 14B)
- PPP2R5D (protein phosphatase 2 regulatory subunit B'delta)
- PRPF18 (pre-mRNA processing factor 18)
- PRR14 (proline rich 14)
- PSORS1C2 (psoriasis susceptibility 1 candidate 2)
- REEP4 (receptor accessory protein 4)
- RELB (RELB proto-oncogene, NF-kB subunit)
- RPA1 (replication protein A1)
- RPL18 (ribosomal protein L18)
- RPS6KB1 (ribosomal protein S6 kinase B1)
- RREB1 (ras responsive element binding protein 1)
- RTN3 (reticulon 3)
- SERPINA6 (serpin family A member 6)
- SLC3A2 (solute carrier family 3 member 2)
- SOS2 (SOS Ras/Rho guanine nucleotide exchange factor 2)
- SOX11 (SRY-box transcription factor 11)
- SRCAP (Snf2 related CREBBP activator protein)
- ST3GAL6 (ST3 beta-galactoside alpha-2,3-sialyltransferase 6)
- STK39 (serine/threonine kinase 39)
- TAPBPL (TAP binding protein like)
- TBC1D1 (TBC1 domain family member 1)
- TCP10L3 (t-complex 10 like 3 (pseudogene))
- TCTN1 (tectonic family member 1)
- TJAP1 (tight junction associated protein 1)
- TM4SF1 (transmembrane 4 L six family member 1)
- TM6SF1 (transmembrane 6 superfamily member 1)
- TNFAIP8 (TNF alpha induced protein 8)
- TOMM34 (translocase of outer mitochondrial membrane 34)
- TRIB3 (tribbles pseudokinase 3)
- UBR7 (ubiquitin protein ligase E3 component n-recognin 7)
- VHL (von Hippel-Lindau tumor suppressor)
- VIPAS39 (VPS33B interacting protein, apical-basolateral polarity regulator, spe-39 homolog)
- WASHC3 (WASH complex subunit 3)
- WNT7A (Wnt family member 7A)
- WSB2 (WD repeat and SOCS box containing 2)

Down-regulated or lower (55):
- BMP2K (BMP2 inducible kinase)
- CCT8L2 (chaperonin containing TCP1 subunit 8 like 2)
- COMMD4 (COMM domain containing 4)
- DIP2A (DIP2 acetate--CoA ligase A)
- HSD17B12 (hydroxysteroid 17-beta dehydrogenase 12)
- EVA1B (eva-1 homolog B)
- CEP83 (centrosomal protein 83)
- CMC2 (C-X9-C motif containing 2)
- ARPP19 (cAMP regulated phosphoprotein 19)
- CTBP2 (C-terminal binding protein 2)
- ATAD2 (ATPase family AAA domain containing 2)
- DPY19L2P2 (DPY19L2 pseudogene 2)
- CCNB1 (cyclin B1)
- NMT1 (N-myristoyltransferase 1)
- ARHGAP15 (Rho GTPase activating protein 15)
- ARG2 (arginase 2)
- HADHA (hydroxyacyl-CoA dehydrogenase trifunctional multienzyme complex subunit alpha)
- GHITM (growth hormone inducible transmembrane protein)
- CYP17A1 (cytochrome P450 family 17 subfamily A member 1)
- ATP2C1 (ATPase secretory pathway Ca2+ transporting 1)
- CYTL1 (cytokine like 1)
- DPY19L1 (dpy-19 like C-mannosyltransferase 1)
- F11R (F11 receptor)
- CENPM (centromere protein M)
- ABCF3 (ATP binding cassette subfamily F member 3)
- CD164 (CD164 molecule)
- CALR (calreticulin)
- CENPC (centromere protein C)
- CEACAM5 (CEA cell adhesion molecule 5)
- VPS28 (VPS28 subunit of ESCRT-I)
- GAR1 (GAR1 ribonucleoprotein)
- ADGRE5 (adhesion G protein-coupled receptor E5)
- AGL (amylo-alpha-1,6-glucosidase and 4-alpha-glucanotransferase)
- AMOT (angiomotin)
- EPHA3 (EPH receptor A3)
- NR5A2 (nuclear receptor subfamily 5 group A member 2)
- ZNF862 (zinc finger protein 862)
- ZSCAN12 (zinc finger and SCAN domain containing 12)
- GNA15 (G protein subunit alpha 15)
- AKR1C1 (aldo-keto reductase family 1 member C1)
- GABRA4 (gamma-aminobutyric acid type A receptor subunit alpha4)
- ANG (angiogenin)
- DYNC2LI1 (dynein cytoplasmic 2 light intermediate chain 1)
- FLT1 (fms related receptor tyrosine kinase 1)
- CASP10 (caspase 10)
- BCAT2 (branched chain amino acid transaminase 2)
- HACD3 (3-hydroxyacyl-CoA dehydratase 3)
- BCAT1 (branched chain amino acid transaminase 1)
- NRG1 (neuregulin 1)
- CHD7 (chromodomain helicase DNA binding protein 7)
- EGR4 (early growth response 4)
- HDLBP (high density lipoprotein binding protein)
- ARHGAP25 (Rho GTPase activating protein 25)
- ZYX (zyxin)
- ABCA2 (ATP binding cassette subfamily A member 2)
